# Zaltoprofen

Organism: Homo sapiens
Source: Harmonizome dataset DeepCoverMOA Drug Mechanisms of Action
Set type: drug perturbation
Association: gene-small molecule associations by differential expression of gene following small molecule perturbation
Measurement: protein expression by mass spectrometry

High expression (100):
- FBXO41 (F-box protein 41)
- SPC24 (SPC24 component of NDC80 kinetochore complex)
- SBSN (suprabasin)
- RPLP1 (ribosomal protein lateral stalk subunit P1)
- PIP (prolactin induced protein)
- ATXN7L3B (ataxin 7 like 3B)
- PEX5 (peroxisomal biogenesis factor 5)
- LGALS1 (galectin 1)
- ATP5F1D (ATP synthase F1 subunit delta)
- NFU1 (NFU1 iron-sulfur cluster scaffold)
- ATP6V1F (ATPase H+ transporting V1 subunit F)
- NFYB (nuclear transcription factor Y subunit beta)
- RPE (ribulose-5-phosphate-3-epimerase)
- NUP62 (nucleoporin 62)
- SSPOP (SCO-spondin, pseudogene)
- NOVA2 (NOVA alternative splicing regulator 2)
- UBQLN1 (ubiquilin 1)
- H1-2 (H1.2 linker histone, cluster member)
- POF1B (POF1B actin binding protein)
- RNASEH2C (ribonuclease H2 subunit C)
- MYL6 (myosin light chain 6)
- PKP2 (plakophilin 2)
- GON7 (GON7 subunit of KEOPS complex)
- NFE2L3 (NFE2 like bZIP transcription factor 3)
- NUTF2 (nuclear transport factor 2)
- MID1IP1 (MID1 interacting protein 1)
- H1-4 (H1.4 linker histone, cluster member)
- GCSH (glycine cleavage system protein H)
- UCHL3 (ubiquitin C-terminal hydrolase L3)
- CIAO2B (cytosolic iron-sulfur assembly component 2B)
- ZNF888 (zinc finger protein 888)
- FBXL17 (F-box and leucine rich repeat protein 17)
- SYAP1 (synapse associated protein 1)
- SKP1 (S-phase kinase associated protein 1)
- CUTA (cutA divalent cation tolerance homolog)
- GINS2 (GINS complex subunit 2)
- MTPN (myotrophin)
- ARL2BP (ARF like GTPase 2 binding protein)
- MINDY4 (MINDY lysine 48 deubiquitinase 4)
- C19orf47 (chromosome 19 open reading frame 47)
- NES (nestin)
- NEMP1 (nuclear envelope integral membrane protein 1)
- HMGCR (3-hydroxy-3-methylglutaryl-CoA reductase)
- ELOB (elongin B)
- CLTA (clathrin light chain A)
- NUCB1 (nucleobindin 1)
- COPE (coat protein complex I subunit epsilon)
- HAPSTR1 (HUWE1 associated protein modifying stress responses)
- COMMD3 (COMM domain containing 3)
- DCAF16 (DDB1 and CUL4 associated factor 16)
- WDR20 (WD repeat domain 20)
- POLR2J (RNA polymerase II subunit J)
- NUCB2 (nucleobindin 2)
- GINS4 (GINS complex subunit 4)
- POLR2L (RNA polymerase II, I and III subunit L)
- H1-5 (H1.5 linker histone, cluster member)
- SMAD2 (SMAD family member 2)
- HAUS7 (HAUS augmin like complex subunit 7)
- PTTG1 (PTTG1 regulator of sister chromatid separation, securin)
- SP100 (SP100 nuclear body protein)
- TOMM5 (translocase of outer mitochondrial membrane 5)
- FAM135A (family with sequence similarity 135 member A)
- AEN (apoptosis enhancing nuclease)
- SGTA (small glutamine rich tetratricopeptide repeat co-chaperone alpha)
- COMMD8 (COMM domain containing 8)
- CCDC57 (coiled-coil domain containing 57)
- UQCRH (ubiquinol-cytochrome c reductase hinge protein)
- SCD (stearoyl-CoA desaturase)
- SARAF (store-operated calcium entry associated regulatory factor)
- FAM177A1 (family with sequence similarity 177 member A1)
- ATP6V0D1 (ATPase H+ transporting V0 subunit d1)
- SAPCD2 (suppressor APC domain containing 2)
- CSTF2 (cleavage stimulation factor subunit 2)
- COPZ1 (coat protein complex I subunit zeta 1)
- XTBD1 (XRN2 binding domain containing 1)
- EIF3K (eukaryotic translation initiation factor 3 subunit K)
- CDCA7 (cell division cycle associated 7)
- NMU (neuromedin U)
- DNPEP (aspartyl aminopeptidase)
- XPA (XPA, DNA damage recognition and repair factor)
- UBL7 (ubiquitin like 7)
- BCAS2 (BCAS2 pre-mRNA processing factor)
- ZNF217 (zinc finger protein 217)
- FAU (FAU ubiquitin like and ribosomal protein S30 fusion)
- POLR1D (RNA polymerase I and III subunit D)
- MT2A (metallothionein 2A)
- ASF1B (anti-silencing function 1B histone chaperone)
- GLRX5 (glutaredoxin 5)
- ODC1 (ornithine decarboxylase 1)
- TRIR (telomerase RNA component interacting RNase)
- INPP5J (inositol polyphosphate-5-phosphatase J)
- SP3 (Sp3 transcription factor)
- HMGA1 (high mobility group AT-hook 1)
- HERPUD1 (homocysteine inducible ER protein with ubiquitin like domain 1)
- TPM2 (tropomyosin 2)
- ADAM19 (ADAM metallopeptidase domain 19)
- PSRC1 (proline and serine rich coiled-coil 1)
- PBK (PDZ binding kinase)
- NOP53 (NOP53 ribosome biogenesis factor)
- ERVMER34-1 (endogenous retrovirus group MER34 member 1, envelope)

Low expression (100):
FGB, ABCC3, BHMT, PRG4, ALDH1L1, CTHRC1, ALDH1L2, FN1, ALDOB, NR4A1, LIFR, CNNM1, SELENBP1, DERPC, DAP, MT-CO1, MED22, ABTB1, NR4A2, BAG3, ASS1, GDF15, KDELR1, TAB3, RCN1,
SF3B4, IKBKG, FTH1, ZYX, FBP2, PPP1R11, PSME1, UQCRB, UQCC6, DIPK1B, HAL, TP53, ZNF22, ABHD3, PNPO, TPP1, IGBP1, CYB5A, WTAP, FGFBP1, TIMP3, ATF3, FADS3, CDKN1B, MED8,
CPS1, C1orf52, MSL3B, ALDH1A1, DMGDH, NAA38, HSPA8, MT-ND5, TUBAL3, HPCAL1, TOR1AIP2, RNF13, ZNF503, RPL26, MDM2, AASS, ALDH8A1, CLK1, SIAH1, TNFSF9, PDCD5, SARDH, CUL7, COA6, SGSH,
TANK, SELENOK, STARD5, UBAC1, PAH, MT-ND4, PPP1R14C, TMEM14C, TRIP11, INHBA, VAMP3, MTRES1, KHSRP, CEBPZOS, STYX, SERINC5, APOBEC3D, HBA1, COA7, OSTF1, MED4, PLAAT3, DPYD, DECR2, RAB37

Link: https://pubchem.ncbi.nlm.nih.gov/compound/5720
